Gene set: Hct dapk versus difference ko, PMC6879526 (Table1)
Species: Homo sapiens
Database: Enrichr library Table Mining of CRISPR Studies
Study: PMC6879526
Set type: hits from tables of published CRISPR screens

Genes (33):
- ACVRL1 (activin A receptor like type 1)
- ADGRA2 (adhesion G protein-coupled receptor A2)
- AGRN (agrin)
- AGT (angiotensinogen)
- ANGPT2 (angiopoietin 2)
- CADM1 (cell adhesion molecule 1)
- CALCRL (calcitonin receptor like receptor)
- CCL5 (C-C motif chemokine ligand 5)
- CGN (cingulin)
- CHRDL1 (chordin like 1)
- CLEC2B (C-type lectin domain family 2 member B)
- COL5A1 (collagen type V alpha 1 chain)
- COL6A3 (collagen type VI alpha 3 chain)
- COL7A1 (collagen type VII alpha 1 chain)
- FGF9 (fibroblast growth factor 9)
- GALNT7 (polypeptide N-acetylgalactosaminyltransferase 7)
- HEG1 (heart development protein with EGF like domains 1)
- ICAM1 (intercellular adhesion molecule 1)
- IL11 (interleukin 11)
- INHBE (inhibin subunit beta E)
- ITGA1 (integrin subunit alpha 1)
- JAG1 (jagged canonical Notch ligand 1)
- LAMA4 (laminin subunit alpha 4)
- LAMA5 (laminin subunit alpha 5)
- P3H2 (prolyl 3-hydroxylase 2)
- PLAUR (plasminogen activator, urokinase receptor)
- SCG2 (secretogranin II)
- SERPINE1 (serpin family E member 1)
- SPDEF (SAM pointed domain containing ETS transcription factor)
- TACSTD2 (tumor associated calcium signal transducer 2)
- TBXA2R (thromboxane A2 receptor)
- TGFB2 (transforming growth factor beta 2)
- TNS1 (tensin 1)
